Organism: Homo sapiens
Source: Enrichr library SysMyo Muscle Gene Sets
Set type: genes differentially expressed in disease samples or models against controls
Resource: http://sys-myo.rhcloud.com/

Up-regulated or higher (5):
- AP000769.1
- MAP3K20-AS1 (MAP3K20 antisense RNA 1)
- MT-ND2 (mitochondrially encoded NADH dehydrogenase 2)
- RP11-148B6.1
- YWHAE (tyrosine 3-monooxygenase/tryptophan 5-monooxygenase activation protein epsilon)

Set: MGS661 Human vast lat COPD with low BMI 8wk exercise v control GSE27536
Study: GSE27536
